BC-85-QR33_10uM
Homo sapiens, Harmonizome dataset NIBR DRUG-seq U2OS MoA Box Gene Expression Profiles

Dose=10uM, Encorafenib, Mutant Raf kinase B Inhibitors targeting BRAF (Novartis, 50922675)

Link: https://pubchem.ncbi.nlm.nih.gov/compound/50922675
Set type: drug perturbation
Association: gene-drug perturbation associations by differential expression of gene following drug perturbation
Measurement: gene expression by RNA-seq

Increased expression (55):
EIF4EBP1, ATF4, SLC1A5, PYCR1, UPP1, DDIT4, FTL, SLC3A2, RPL19, PHGDH, GSTP1, NDUFB9, TRIB3, SUN3, RPS13, RPL37, RPL15, RACK1, MTHFD2, S100P, MRPL13, RPL41, RPL36, NUPR1, FAU,
ASS1, RPL8, GPX4, EIF1, RPS10, PCK2, FTH1, RPL18A, RPLP1, RPL31, RPL3, RPS18, SERF2, ECI1, RPL38, EEF1D, RPL32, COX6A1, INSC, COX5B, RPL13A, RPS27, FGF21, RPS5, HAX1,
RPL28, BLVRB, COX6B1, CHAC1, RPL5

Decreased expression (15):
- REXO2 (RNA exonuclease 2)
- KRT17 (keratin 17)
- TAGLN (transgelin)
- TPM1 (tropomyosin 1)
- CPA4 (carboxypeptidase A4)
- JPT1 (Jupiter microtubule associated homolog 1)
- MYL6 (myosin light chain 6)
- COL1A1 (collagen type I alpha 1 chain)
- CALR (calreticulin)
- PDXK (pyridoxal kinase)
- TPI1 (triosephosphate isomerase 1)
- PMEPA1 (prostate transmembrane protein, androgen induced 1)
- CAVIN1 (caveolae associated protein 1)
- KRT75 (keratin 75)
- DHCR7 (7-dehydrocholesterol reductase)
